Gene list: RCC1
Species: Homo sapiens
Database: Harmonizome dataset CM4AI KOLF21J CRISPRi Gene Perturbation Atlas
Description: regulator of chromosome condensation 1.  (NCBI Entrez Gene Database, 1104)
Set type: gene perturbation
Association: gene-gene perturbation associations by differential expression of gene A following perturbation of gene B
Measurement: gene expression by RNA-seq

Increased expression (334):
ZNF736, RHEBL1, TMEM175, C2orf15, STK36, FSTL5, ITGA7, LRP2, GREB1L, PLXNA4, EHD2, POU5F2, CFAP410, PRR14, PLCE1, CPA6, NR2F2, SPEG, TMC7, FOXP4, BSPRY, ACOT12, PIGZ, FRMD1, LMX1B,
TPRG1, SYP, UGT3A1, SPMIP8, FERRY3, ECM2, ITGA4, MEIKIN, CBLN1, VPS45, GHRL, ELAC1, TSNAXIP1, ADCY10, NLRP12, LMBR1, GPR135, L1CAM, FDFT1, ZNF573, GALNT16, CNOT4, SLC8B1, ZNF836, KDM4D,
TMF1, ITPRIPL1, ATAT1, MRPS11, RILP, CAPN11, CCDC81, CCDC63, ZNF584, ANKRD18B, SULT1A1, MAMSTR, ELF2, ABCC6, SGPP2, CLSTN2, OSBPL7, PCDHA6, FABP6, GDNF, SULT1A2, EEF2, ISM2, HSD3B7, ADAD2,
FBXO6, TEF, TCHP, CFAP74, ZEB2, IRAK3, SLC26A9, SLC26A8, SLC26A3, EPAS1, GABBR2, PKP3, JUNB, SPINK1, PGAM2, PLXDC1, SACK1A, RUNDC3B, ERN2, RBM11, EGFLAM, PGBD1, ESRRG, HYAL1, ADAMTS9,
SKIDA1, ZNF491, PNMA2, ADAM32, BNIP3, GFRA1, LOC124900192, ODAD1, ARSL, ACP3, HDGFL3, PSPN, TMOD4, STAT4, C1orf74, STUB1, MYH2, ADGRG3, LDB3, STMN3, JADE2, CEACAM1, SLC1A2, LMNTD2, MYORG,
KMT5C, AGA-DT, C19orf85, CCDC194, C2orf92, CIBAR2, MUCL3, CCDC192, TUBB8B, H4C9, CHCT1, H2BC3, FHIP2A, TOGARAM2, GARIN5A, CFAP418, ATOSB, RUBCNL, ACSL5, MCM3AP, BDKRB2, ESR1, PDE1A, MYH11, HBQ1,
TLR3, FLT3LG, OR2A14, GGACT, ACP2, ZIC1, TMEM238, MFSD2B, MFSD2A, CD46, RAB11FIP3, AKR1D1, GIN1, AMY2B, C1QTNF3, TMEM196, PPP2R2C, ZNF446, PCP4L1, MAP6D1, DLK1, SOAT1, ZNF680, ZNF682, ADPRH,
ST3GAL1, GLI4, SPDYE16, SPDYE17, PIWIL2, ADGRB2, FAM186B, TNFSF13B, SLC23A1, NACAD, CDHR1, EME2, SLC52A1, HTR1A, HSD17B3, APBB3, HCLS1, TMEM131, BUB3, CCDC184, RRH, IL19, SNED1, CER1, TTC16,
NAALADL1, ETNPPL, GRK7, PALM3, PWWP2B, VILL, ZNF707, RGS10, OPRK1, OPA1, MAN2A2, ATP2C2, TCEANC, LETM2, HSD17B13, ADGRA3, TCTN2, GRK4, ZNF843, MSR1, MAPT, MAGEL2, WIF1, TMEM253, MMS19,
NUCKS1, ABI3, WNT10B, PCDH20, PAXIP1, UNC5A, PATL2, SMPD2, PDK1, AAGAB, UPK2, ADAP2, FAM204A, NPTXR, PLEKHF1, OCM, MAT1A, MXRA8, CRYBA1, DOCK8, VWF, CYP4X1, NR5A2, OCA2, FAT2,
MOK, CSF1R, NMI, ANAPC5, CHST2, FRZB, FAM184B, HYDIN, RFX6, B3GNT3, MMP26, DIO1, TTC4, TSHZ1, TCEAL1, MAP2K5, ABCA5, CFAP58, IL18R1, TENM3, SLC10A4, EXOC8, SMCO2, LRRIQ4, NUDT13,
TMEM82, HYKK, ZNF181, TRIM72, BRINP2, FAM221B, GCKR, CA3, TSC22D4, TRA2A, ABHD14A, LCN10, SLCO1B1, PARP16, FAM229B, DLX4, TRIM47, SCIN, NGF, CD8A, NAT16, SLCO5A1, CBFA2T3, WBP2NL, MTHFSD,
KANK4, TFAP2A, REEP1, RAB3IL1, NTSR1, KPNA5, ONECUT2, GABRE, CPM, WFIKKN1, ARL6IP1, GTPBP10, SLIT1, LCA5L, ZNF468, OTX1, RBP2, POLM, NPR2, GRM5, USP30, ZC3HAV1L, GRM1, PDGFB, FLT4,
KAT2A, HMGA2, SLAIN2, ATP7B, PDE12, GLOD4, ESRP2, ERBIN, GNE

Decreased expression (163):
RNF185, KIAA0825, KLHL13, MAP2, P2RY14, FBXO36, ZNF516, DVL3, CPAMD8, C2CD2, RNF180, CENPA, CSTF2T, DMWD, RNF144B, MYOZ3, B3GAT2, PRPF18, CMTM3, SPTBN2, CTSB, SLC16A5, CSTF2, KCNG1, EOGT,
P3H4, TXNRD1, RBM41, GLT8D2, CSAD, TSPAN11, PPFIA1, GLI1, ATOX1, SNRNP35, SOX9, IRX2, SWT1, NVL, TMEM38A, MPHOSPH6, PLGRKT, ADM, ADCY5, NEURL1B, KDM1B, TOP2A, USP21, AGMAT, USP51,
RAB26, GLIS2, ATF3, AKT1, MTDH, FABP7, SNX5, SRP14, HAUS5, ECSCR, ROBO2, MED16, EHD1, SCMH1, C1orf54, RPL41, EVA1C, GINS4, ARHGAP18, H2AC20, CST3, MBIP, GM2A, SDR39U1, EFNB3,
SPOUT1, TMEM267, CRACR2A, ZIK1, MIER3, PIGM, ZNF92, NDUFS6, LIPG, U2AF2, IDH3A, DEDD2, LACTB2, PHKA1, TIMM13, BMAL1, RUVBL1, ITGA2B, ENTPD7, HESX1, PROSER2, NIPAL2, SCRN2, ZNF626, DNAJC10,
PALM, GPBP1, DNAH14, UBE2L3, NOL4L, KIF6, CYP2R1, DDHD2, ALKBH3, RAD9A, PSMB8, TMEM163, BRIP1, SPRYD4, GLDC, SMU1, RGS6, ZIM3, INTS12, ZYG11A, EPG5, ZCCHC14, MTUS1, ACOX3, GAL3ST1,
APBA1, DNAH9, RARRES2, GALNT4, SLC25A28, RCN3, ZNF66, DGKK, DHX37, SPAG5, SNTG2, YME1L1, SYNDIG1, RPGR, PPP1R12A, SLC19A1, HUNK, HHIP, USHBP1, PELO, ITPKC, ARL6IP6, SYS1, DDX59, PPP1R37,
PYGB, TRIM44, CWC15, PLCB1, RBM28, DUS4L, BLOC1S4, CAMSAP1, ASS1, BMAL2, ARHGAP12, PMM2, HTT
